MGS317 Murine prim myotube MyoD deficient 18h diff v 0h diff GSE10430
Mus musculus, Enrichr library SysMyo Muscle Gene Sets

Study: GSE10430
Set type: genes differentially expressed in disease samples or models against controls
Resource: http://sys-myo.rhcloud.com/

Up-regulated or higher (300):
Inpp5k Dgat1 H2bc4 Mtm1 Lmf1 Gnb5 Lamb2 Pitx2 Hmgcl Tef Loxl1 Hspa1b Wbp1l Ramp2 Bphl Dctn1 Anapc16 Nub1 Sdc2 Nid2 Pip4k2a Tmbim1 Palm Bcat2 Igfbp5
Ptgis Ssbp2 Saraf Map4k3 Acvr2a Satb1 Ctdsp2 Amy1 Mtch1 Hibadh Arfgap3 Ccndbp1 Atg13 Mark2 Lgmn Sgca Dyrk1b Fbxo8 Tbcel Tmub2 Tcf12 Mroh1 Zfp36 Zfp36l1 Higd2a
Hdac5 Ivd Adcy9 Pnrc1 Tcf4 Rmnd5a Gsn Dapk2 Mtfr1l Cdkn1b Zfp260 F3 Adprm Bsdc1 Scn1b Vegfd Nxn Nr2c1 H19 Mmp11 Dgka Atp6v0a1 Bcas3 Ppox Vegfb
Adrb2 Flcn Dpp7 Lamp2 Pmp22 Ccdc80 Atg12 Klc4 Adprh Matn2 Vps26c Sec62 Fars2 Ypel3 Fos Ndufv3 Nedd9 Ccng2 Cd99l2 Use1 Ube2b Msl2 Ube2h Glrb Mmp15
Sesn1 Ptpra Nkiras2 Dll1 Gstm1 Naalad2 Nbl1 Smpd2 Cdh13 Plpp1 Map1lc3a Stx4a Wbp1 Dynlrb1 Itgb5 Cd82 Psen2 Sgce Fech Tulp3 Pts Rasgrp2 Rit1 Ddah2 Grn
Gstm5 Marcks Zscan21 Npc1 Phf1 Lims1 Itfg1 Nfib Ddt Peg3 Cpq Pgrmc2 Ubxn6 St3gal2 Rgs2 Zfp316 Sema3b Pfn2 Ciao1 Sh3bp5 Tcta NAT6 Ezh1 Nfix Stard10
Nit1 Il18 Exoc7 Tmem62 Dcaf11 Nfe2l1 Flot1 Dnase1l1 Itm2a Mvp Galnt11 Abcd4 Mef2a Scnm1 Phka2 Gem Itm2b Aldh1a1 Ttc17 AU040320 AW549877 Jam3 Ddr1 Smad3 Rtn2
Klf3 LOC100861722 Zbtb47 St3gal4 Hint2 Mcee Ralgds Ift81 Spsb2 Naxe Washc3 Mapre3 Cst3 Bcl6 Il6st Urod Saysd1 Rras Snx21 Creg1 Hspa1a Pik3r2 Rnf13 Scd2 Asah1
Nicn1 Tk2 Unc5c Sec14l1 Ndrg1 Adgre1 Tmem123 Ip6k1 Atp6v1a Bckdha Cdk2ap2 Il12a Ech1 Aamp Tpgs1 Hexa Aktip Gtpbp2 Sspn Egr1 Tmc6 Trappc2l Cstpp1 Zfp30 Npdc1
Slc39a3 Pttg1ip Rab5b Six1 Serpinb9 Ptov1 Cdkn1a Aldh3a1 Tapbp Csrp1 Mtss2 Vrk3 Mpv17 Plcd1 Lipa Sgcb Pef1 MARC2 Ccl9 Prkar1a Ogn Ikbip Map1lc3b Fto Col3a1
Pld3 Dennd2b Ctf1 Col6a1 Dnajb9 Znfx1 Alas1 Zfp622 Pcolce Etfbkmt Cyp3a16 Os9 Dcaf8 Stam Ifi27 Vps53 Dipk2a F8 Scd1 Fuca1 Serf2 Ephx1 Atraid Ephb6 Rufy1
Akap8l Cd200 Ergic3 Cavin2 Tpp1 Rab11fip5 Dnajb2 Slc29a1 Grina Igfbp3 Zhx1 Islr Adora2b Nnt Idh1 Acp2 Anapc2 Mras Ctsa Ginm1 Nagk Serinc3 Sirt2 Gabarap Trafd1
